Organism: Homo sapiens
Source: Enrichr library LINCS L1000 CRISPR KO Consensus Sigs
Set type: genes differentially expressed after knockdown, knockout, mutation or overexpression of the named gene
Resource: https://maayanlab.cloud/sigcom-lincs/#/Download

Up-regulated or higher (245):
DEFB1, ANOS1, PFKFB3, CX3CL1, PADI2, CEACAM1, ABLIM1, SRPX, HCLS1, DEPP1, RUNX3, NKX3-1, KLK10, ISG20, CYBA, GPRC5A, BICC1, CRYAB, MUC16, SLN, IKZF1, LRRN3, SLC22A4, LGALS3BP, BIRC3,
KRT15, ASNS, GABRP, FGF1, LPAR6, HERC5, SRGN, LXN, CFB, FRMD4B, IFI44, CYP1B1, SDC4, CYP27B1, CD48, ZBED2, UPP1, ANK2, TNFSF10, PIP5K1B, FXYD5, KLK6, PMP2, TSPAN8, PUF60,
LIMK2, LAMC2, CHI3L2, MT1X, OAS1, IFI6, ALDH1A1, ELF3, TFPI2, JAG1, PPP1R15A, TNIP1, TNFAIP3, GSTP1, MAL, ATF3, RRAD, LHFPL6, RBM34, AMIGO2, ELK3, CSF2RB, IFI44L, COX7A1, CXCL11,
MVP, SLC4A1, IFIT1, S100P, DEPTOR, RND3, AZGP1, ZFP36L2, C1S, MUC5B, CXCL5, SSPN, CSGALNACT1, PIK3IP1, IFI16, PELI1, LCN2, FXYD3, IL1B, NRCAM, TIMM9, PSMB8, KRT7, CA2, DLK1,
VWF, IFI27, CARMIL1, GRB7, PDZK1IP1, HOMER3, HBB, CXCL1, TRIM29, CALB1, IFIT2, PTX3, BPGM, EGR1, RFTN1, KRT23, AQP1, MAP4K4, CYBB, MCAM, MET, CRABP1, DOK5, SLC7A7, HSPA6,
KCTD12, OPTN, SERPINA1, SP110, MAN1C1, SOX9, CNOT4, TGM2, RTN1, GMPR, MMP10, XK, NPAS2, HERC6, CDKN1A, AQP3, ACP5, AGTR1, CCL20, GIMAP4, CYB5R2, IL15, NRIP3, BMP2, GALC,
VWA5A, RTP4, PROM1, FOLR1, CLDN10, BBOX1, CXCL13, C3, SYNM, RSAD2, EGR2, SLC2A5, ITGB4, IL2RG, NTRK2, CD86, LBH, RELB, BCL3, PHLDA1, GALNT3, TSPYL5, HBEGF, RCBTB2, SLPI,
ALOX5AP, DNAJB1, CASP10, PTHLH, HLA-DQA1, EVI2A, MYRF, TCN1, RGS5, KRT17, STAB1, ARHGEF3, KCNJ16, SUPV3L1, SIRPA, VEGFA, TMEM140, IL32, BIN1, DNAJC6, ALOX5, EPHA2, PLAAT4, CKM, TIPARP,
NLRP2, RARRES1, NEBL, MYBPC1, ADA2, TNFRSF21, IL1RN, CXCL10, NEFH, CD74, CLIC5, CHL1, TRIP6, TRIM22, MX1, GRK5, GPX2, ICAM2, WWC1, CD53, CAPG, MMP7, LTF, FAM107A, IKBKE,
PDLIM4, BTG2, ITGAV, ANXA1, HBD, CXCL8, TNNC1, LIF, KRT14, CHAC1, PLAUR, NMI, SH3TC1, IFIT3, MDK, LPAR1, ARHGEF12, LY96, ZC3H12A, BHLHE41

Down-regulated or lower (240):
ABCD3, ABHD2, ABHD6, ACTR2, AGAP1, AGPAT5, ALDH3A2, ANXA6, AP1S2, APMAP, APOA1, APOA2, APOC3, AR, ARL6IP1, ATP2B4, ATP5ME, ATP8B1, BARD1, BCHE, BEX1, BRD2, CALD1, CAMKK2, CAPZB,
CASP2, CBX1, CBX6, CCNA2, CCNL2, CD164, CD99, CEACAM6, CENPX, CGA, CHKA, CIT, CITED2, CNIH4, CNNM3, COLEC12, COMP, CPT1A, CREBZF, CSAD, CTTN, CXADR, CYB5A, CYFIP2, DCK,
DEGS1, DEK, DHFR, DMXL2, DNAJA3, DSP, EIF4G1, EMP2, ENC1, ENO1, ENO2, ENPP1, ESR1, EXPH5, F2R, FADS2, FAM120A, FAM162A, FASN, FSD1, FUBP1, GAPDH, GBE1, GDE1, GLO1,
GLS2, GLUL, GNB1, GOLGA8A, GRK2, GSE1, GSTA4, GTF2I, HACD3, HAL, HAUS3, HDHD5, HELLS, HIP1, HMGB3, HNRNPA3, HOXC6, HP, HPGD, HPR, HSD11B1, HSD17B6, ID2, IDE, IGFBP5,
IMPA2, INSIG1, KIF14, KIF20A, KIF5B, KLHL23, KPNA2, KRAS, LLGL2, LMNB1, LONP2, LPCAT1, LSS, MAP2K1, MAP7, MDM4, MED13, MMP11, MSX1, MTCL2, MYLIP, NBPF10, NDUFB6, NELL1, NFAT5,
NMU, NNT, NOTCH2NLA, NPEPPS, NPIPB3, NPTX1, NSD2, NUCKS1, NUP210, NUSAP1, OPN3, ORC6, P4HA1, PANK3, PAXIP1, PBK, PBRM1, PCLAF, PCP4, PFKL, PGK1, PHACTR2, PILRB, PNN, POLG2,
POLR3K, PPP1CA, PPP4R3A, PRC1, PRDX2, PRKAR1A, PRPF8, PRR11, PTK7, PUM1, PURA, RAB14, RAB17, RABL6, RAC3, RACGAP1, RAD23B, RBBP4, RBL2, RC3H2, RCN2, REV3L, RHOB, RMND5B, RPA3,
RPL10, RPL13, RRM2, RSRP1, RUFY3, RXRA, SCAF4, SCAMP1, SCP2, SDC2, SELENOP, SERPIND1, SERPINF1, SETD6, SFTPB, SFTPC, SIKE1, SKP2, SLBP, SLC25A14, SLC26A2, SLC27A5, SLC37A4, SLC38A1, SLC39A6,
SLIT2, SMAD5, SPIN1, SPTSSA, SRP9, SRSF1, SRSF10, SRSF7, SYCP2, SYT1, SYT17, TCF4, TENT5A, TFDP1, TFF3, TIMM22, TIMP3, TMEM14A, TMEM50B, TMPO, TMSB15A, TOX3, TSPAN13, TSPAN6, TSPYL4,
TTR, TUBB, TXNIP, TYMS, UBE2G2, UGT2B15, UGT2B17, USP7, VDAC3, VKORC1, WASF1, WASL, WSB1, ZNF652, ZWILCH

Set: TADA2A
